MCF7 TOZASERTIB 100NM 24H
Homo sapiens, Enrichr library Sciplex Drug Perturbation Signatures 2025

Set type: genes differentially expressed after treatment with a drug or compound
Resource: https://jaspar.elixir.no/

Up-regulated or higher (500):
ABAT, ABCA12, ABHD3, ABTB2, ACADVL, ACIN1, ACTN1, ACTR2, ADARB1, ADNP, AEBP2, AFG3L2, AGAP1, AGFG1, AGPAT3, AGR2, ANAPC16, ANK3, ANKLE2, ANKS1B, ANXA2, ANXA4, APP, AQR, ARFGEF1,
ARFGEF2, ARHGEF1, ARHGEF3, ARL15, ASCC3, ASTN2, ATF7IP2, ATG4B, ATOSA, ATP6V0D1, ATP6V0E1, ATP9B, ATXN1, BAG3, BAZ2B, BCAS3, BCAS4, BCL2, BCL2L13, BICD1, BMPR1B, BRAF, BRF1, BTBD9, BTRC,
CADM1, CAMK2D, CAPN8, CASC3, CASK, CASZ1, CBL, CCDC142, CCDC7, CCNL2, CCSER2, CCT5, CD151, CD2AP, CD63, CDC42BPB, CDC42SE1, CDK12, CDK13, CDPF1, CELF1, CERS6, CHCHD6, CHN1, CHPT1,
CLIC4, CLIP1, CLOCK, CLSTN2, CMBL, CNBP, CNOT4, CNPPD1, COG5, COL4A5, COMMD10, COP1, COPA, CPE, CPEB4, CPSF6, CROT, CSNK1G2, CTBP2, CTIF, CTSD, CUEDC1, DCPH1, DCTN2, DDB2,
DENND5A, DHX34, DIAPH2, DIP2A, DIP2C, DKK1, DLC1, DNAAF9, DNAJC16, DNM2, DNMBP, DNMT3A, DOCK1, DPM1, DRAM1, DSCAM, DSTN, DTNA, DYM, E2F6, EEF1A2, EEFSEC, EHMT1, EIF2AK3, EIF3H,
EIF3I, EIF4G3, ELAVL1, ENAH, ENO1, ENOX2, EPHA4, EPN2, EPS8L2, ERC2, ERCC6L2, FAM168A, FARS2, FBL, FBXL17, FBXO11, FBXO28, FBXO42, FBXW11, FBXW8, FCHO2, FDXR, FER, FGF12, FLNA,
FLVCR2, FNBP1, FRMD5, FTSJ3, FUS, FUT8, GAPDH, GART, GATAD2A, GATAD2B, GDF15, GEN1, GLS2, GMDS, GNA14, GNAS, GOLGA7, GPHN, GPRC5A, GREB1, GSN, GTF2F2, GTF2I, GTF2IRD1, GTF3C3,
HACD3, HDGF, HDGFL3, HM13, HSPB1, IKBIP, ILRUN, INO80, INPP4B, INSR, INTS1, INTS6, ITGB5, ITPKC, JAK2, KAT2B, KAT6A, KIAA1217, KIAA1671, KIF13A, KIF4A, KLF3, KLHL18, KLHL24, KMT2E,
KMT5B, KRI1, KRT18, KRT19, KRT8, KRTAP11-1, KSR1, KYNU, LARS2, LEKR1, LETM1, LGALS12, LGALS3, LLGL2, LMAN2, LMNA, LMX1B, LOC112694756, LONRF2, LPP, LUC7L, LYPD6B, MACC1, MALRD1, MAP4K3,
MAPK9, MAPKAP1, MARK3, MAST2, MAST4, MB21D2, MBD5, MCC, MDM2, MECR, MED12, MED13L, METTL25B, MGAT4A, MIDEAS, MINDY2, MORF4L1, MRPS18B, MSI2, MSRA, MTM1, MYL6, MYO16, MYO1B, MYO5C,
MYT1, N4BP1, NCKAP1, NCOA3, NCOA4, NDUFA2, NFATC2, NFE2L2, NPHP3, NRP1, NT5DC3, OGDH, ORC4, OSBPL10, OSGIN2, PALLD, PAPSS2, PAQR4, PARD3B, PARD6B, PBX1, PCMTD1, PCSK6, PCSK7, PDCD4,
PDZRN3, PEAK1, PEX14, PGR, PHACTR2, PHC3, PHF21A, PHIP, PHKG2, PHLDA3, PHPT1, PIAS3, PIK3C2A, PIP5K1A, PKP4, PLXNA4, PLXNB2, PNPLA8, POLR3A, POM121, POTEF, PPIC, PPM1D, PPM1H, PPP1CB,
PPP1R2, PPP3CA, PPP4R3A, PPP6R3, PRDX1, PRKCA, PRKCZ, PRKD2, PRKG1, PRPF3, PSMA4, PSMA7, PSMB7, PTGES2, PTPN2, PTPRG, PTPRK, PTRH2, QSOX1, R3HDM1, RAB10, RAB31, RAB6A, RAB7A, RABGAP1L,
RAD23B, RALGAPB, RANBP2, RBM14-RBM4, RBM39, RBM6, REEP5, RFX7, RHOA, RHOBTB3, RHOC, RHOD, RIOK3, RNASE12, RNF24, RNF43, ROCK1, RPL11, RPL28, RPL29, RPL30, RPL31, RPL32, RPL38, RPL39,
RPLP1, RPS14, RPS17, RPS19, RPS21, RPS29, RPS3, RPS5, RPS6KA2, RPSA, RPTOR, RRM2B, RTF1, RTN4, RUNX1, RXRA, S100A13, SBNO2, SCCPDH, SCRIB, SEC11A, SEC23A, SEC24B, SEPTIN9, SFXN2,
SGCG, SGMS1, SH3KBP1, SHANK2, SHISA5, SHROOM2, SIL1, SLC11A2, SLC20A2, SLC26A2, SLC43A2, SLC4A7, SLC9A8, SMYD3, SNRPD2, SNX2, SNX27, SNX29, SNX3, SOX13, SPAG9, SPATS2, SPG11, SPG7, SPPL3,
SPTSSB, SRGAP1, SS18L1, SSR2, STARD10, STAT2, STAT3, STIP1, STK17B, SUCLG2, SUGP2, SULF2, SULT2B1, SUMF1, SUMF2, SUPT3H, SYNJ2, SYT1, SYTL2, TACC2, TAF3, TAF7, TAMM41, TAOK3, TBC1D5,
TCF20, TEAD1, TENM3, TFF1, TGIF1, THRAP3, THSD4, TIGAR, TIMP3, TIPARP, TM7SF3, TM9SF4, TMOD3, TMTC2, TNFRSF11B, TNRC6A, TNRC6B, TOGARAM1, TOM1L2, TPGS1, TPT1, TRAK2, TRAPPC9, TRERF1, TRIM28,
TRIO, TTL, TUBA1C, TXLNA, TXNRD1, UBA1, UBA52, UBC, UBE2D2, UBE2H, UBE3C, UBE4A, UBN1, UBQLN1, UGDH, UIMC1, USP20, USP3, USP32, USP36, USP48, UVRAG, VAV3, VCP, VEZF1,
VPS45, VPS72, VRK1, VTI1A, WAC, WDR26, WDR45, WSB1, WWC1, WWP2, XPC, XPR1, XYLT1, YPEL3, YWHAZ, YY1, ZBTB46, ZCCHC14, ZFAND3, ZNF280D, ZNF609, ZNF652, ZNF730, ZNF780B, ZXDC

Down-regulated or lower (499):
ABHD2, ABR, ACACA, ACTN4, ADAM17, ADAR, ADCY1, ADGRG6, ADIPOR2, AHNAK, AIG1, AK1, AKAP1, AKAP9, ALCAM, ALKBH5, ALMS1, AMZ1, ANKRD11, ANKRD50, ANO10, ANP32B, AOPEP, AP2B1, APPBP2,
ARB2A, ARHGAP35, ARID1A, ARID3A, ARID4A, ARID4B, ARID5B, ARSG, ASAP2, ASPM, ATAD2, ATAD2B, ATF6, ATP1B1, ATP2B1, ATXN2, BAZ1A, BAZ1B, BAZ2A, BCAS1, BIRC6, BLTP1, BLTP3A, BLTP3B, BMP7,
BPTF, BRCA1, BRCA2, BRI3BP, BRIP1, BRWD1, CA12, CADPS2, CALR, CAND1, CANX, CBX3, CBX5, CCND1, CCSER1, CD24, CD59, CDC25C, CDR2, CELSR1, CELSR2, CENPF, CENPN, CEP350, CHCHD2,
CHD4, CHD6, CHD8, CKAP5, CLDN3, CLTC, COG8, COPE, COX6C, CRTC3, CSDE1, CSNK1A1, CSTPP1, CTDSPL2, CTNND2, CXXC5, CYB561, CYP1B1, DAAM1, DCAF5, DCAF7, DCLRE1C, DDX24, DDX6, DEK,
DHCR24, DHCR7, DIAPH1, DICER1, DIDO1, DNAJC1, DNAJC5, DNPEP, DPY19L4, DROSHA, DSPP, ECPAS, EEF2, EHBP1, EIF2AK1, EIF2S1, EIF2S3, EIF3A, EIF3B, EIF4B, EIF5, ELAPOR1, ELP2, EMC10, EMCN,
EMP2, EPHA6, EPHA7, ERBB3, ERBB4, ERBIN, ESR1, ESYT2, EVL, EZH2, FAM120B, FANCA, FANCC, FANCD2, FANCI, FBXL20, FBXW7, FCHSD2, FLNB, FOXP1, FZD6, G3BP1, GALNT3, GALNT6, GANAB,
GATA3, GFRA1, GGA2, GINS2, GLE1, GLG1, GLO1, GNAI2, GOLGB1, GPATCH8, GRHL2, GSE1, GTF3C1, GTF3C2, H3-3B, HACD2, HDLBP, HEATR5A, HEATR6, HELLS, HELZ, HELZ2, HIBADH, HIP1, HIPK2,
HMCN1, HMGN1, HNRNPAB, HNRNPC, HNRNPF, HNRNPU, HSP90AA1, HSP90AB1, IFI27, IFI6, IFNAR1, IFT122, IGFBP5, IMMP2L, INIP, IQGAP1, ISG15, ITGAV, ITPK1, ITPRID2, IVD, IWS1, JARID2, KAZN, KDM2A,
KIAA0825, KIF21A, KMT2C, KNL1, KNTC1, KPNA6, KPNB1, LAPTM4A, LARP4, LCOR, LGALS3BP, LIN52, LMBR1, LMNB1, LPCAT3, LRCH1, LRIF1, LRIG1, LRP1B, LRP8, LRSAM1, LSM14A, LUC7L3, MACF1, MACROD2,
MAN1A2, MAP3K20, MAPK1IP1L, MBNL1, MBTD1, MCM9, MED29, MELK, MGME1, MIA3, MIS18BP1, MKI67, MKLN1, MLEC, MLXIP, MMS22L, MRPL13, MTCH2, MTDH, MUSK, MYBL1, MYO19, MYO6, NAV2, NCAM2,
NCAPD2, NCAPG2, NCOA6, NCOR1, NDE1, NECAB1, NHERF1, NHSL1, NMD3, NPAS3, NR2F2, NRCAM, NRG3, NSD2, NSMCE2, NUCKS1, NUDC, NUDT5, NUMA1, NUP153, NUP155, ODF2, OFD1, OGA, OSBPL1A,
OSBPL8, PACS1, PAFAH1B1, PALB2, PAPOLA, PATJ, PBRM1, PBX3, PCBP3, PCED1B, PCM1, PDS5A, PDXK, PFKFB3, PHF14, PHF20, PHLPP1, PIEZO1, PITPNB, PITPNC1, PKMYT1, PKN2, PLEC, PLOD2, POGK,
POLA2, PPIA, PPM1A, PPM1B, PPM1G, PPP1R12A, PPP1R13B, PPP1R15B, PPP2R3C, PPP2R5C, PPP4R3B, PRC1, PRICKLE2, PRKDC, PRR11, PRRC2B, PRRC2C, PSMD12, PTBP3, PTGES3, PTPN18, PTPRF, PUS1, RABGAP1, RACK1,
RAD21, RAD51B, RALGAPA1, RANBP9, RAP1GDS1, RAPH1, RBL1, RC3H2, REV1, RFWD3, RMND1, RNF213, RNF216, RPL13A, RPL14, RPL15, RPL18, RPLP2, RPS13, RPS2, RPS24, RPS3A, RPS6, RPS6KB1, RRBP1,
RRP1B, RSL24D1, SACK1B, SASH1, SCAF11, SCAMP1, SCAMP2, SCARB1, SCD, SCUBE2, SEC61A1, SEC63, SECISBP2, SEPTIN6, SERBP1, SERF2, SET, SETD3, SETX, SF3A3, SFTPA2, SH3BP5, SHISA9, SHTN1, SIN3A,
SIPA1L1, SKIL, SKP1, SLC12A2, SLC19A1, SLC1A5, SLC24A3, SLC25A12, SLC25A2, SLC38A1, SLC39A11, SLC39A6, SLC44A1, SLC44A2, SLC7A2, SLCO3A1, SMAD2, SMARCA4, SMC3, SMC4, SMCHD1, SMURF1, SNX6, SON, SPIRE1,
SPPL2A, SPTBN1, SPTBN2, SPTLC2, SQLE, SRGAP2, SRRM1, SRRM2, SRSF4, STAT1, STAU2, STIL, STK24, STK38, SUCO, SUMO2, SUPT16H, SUZ12, SVIL, SYCP2, SYNE2, TANC2, TAPBP, TASOR2, TBC1D9,
TBL1XR1, TFF3, TGOLN2, THBS1, TIAM1, TJP1, TLK2, TM7SF2, TMBIM6, TMCC1, TMEM132A, TMEM150C, TMEM164, TMEM192, TMEM245, TMEM64, TMEM65, TMF1, TNK2, TNRC18, TOP2B, TOP6BL, TP53, TPM3, TPM4,
TRAM1, TRIM24, TRIM33, TRIM37, TRIM56, TRIP11, TRIP12, TRIR, TRPC1, TUBB, TUG1, TXNIP, UBAP2L, UBE2L3, UBE4B, UBR3, UBXN4, UGGT1, USP34, USP37, VAC14, VAPB, VDAC2, VPS13A, VPS13B,
VPS35L, VTA1, WDHD1, WWC3, WWOX, XPO1, XPO6, ZBTB20, ZBTB35, ZBTB4, ZC3H14, ZC3HAV1, ZFHX3, ZKSCAN1, ZMIZ1, ZNF292, ZNF33A, ZNF512B, ZNF638, ZNF718, ZNF821, ZNFX1, ZRANB3, ZYG11B
